# Lipoic acid_LS 180

Organism: Homo sapiens
Source: Harmonizome dataset Tahoe Therapeutics Tahoe 100M Perturbation Atlas
Set type: drug perturbation
Association: gene-drug perturbation associations by differential expression of gene following drug perturbation
Measurement: gene expression by RNA-seq

Lipoic acid perturbation in LS 180 cell line (Tahoe Therapeutics)

Increased expression (100):
MUC6, ITGA6, HSP90B1, FAT1, LMO7, VEGFA, MUC5AC, NDRG1, ESYT2, EZR, P4HA1, TXNIP, PTEN, DSPP, PHLDA1, CALB1, PABPC1, MED13, NFAT5, BCAT1, TTC3, CD47, P4HB, SLK, PCBP2,
LGR4, PELI1, RNF145, NCOR2, ANXA1, MUC17, GOLGB1, RALGPS2, MUC5B, RNF217, CCNY, RBPJ, FOS, GLS2, CEACAM5, POTEF, EMP1, UGCG, COG6, APLP2, SRRM2, UBA6, AKAP13, ASPH, COPA,
KTN1, AKAP9, UACA, SVIL, MGAT5, CALR, LMNA, PPARG, MMAB, LRCH1, FHIP1A, BNIP3L, KMT2E, NAB1, GRIN2B, EEF2, HMGA1, EEF1A1, CLOCK, ZNF148, KMT2C, PPFIBP1, CYB5R3, TBC1D8, CLCN3,
TSC22D2, LIMS1, CLDN7, TNIK, FAM13A, RIC1, ERBIN, FAM120A, ARHGAP12, UBN2, TMF1, RCOR1, ITGB4, PER2, FNBP4, ENO2, PDIA3, CDC42BPB, NUCB2, ZFP36L2, SBF2, DNM2, ACBD3, ZFP36, ASAP2

Decreased expression (100):
GAPDH, VCL, TPT1, HSPA5, ATP1B1, AHNAK, PTMA, SLC7A11, CD55, RPS24, RPL34, RPLP1, ONECUT3, NPSR1, RPL35A, PIGR, TMSB10, RPL26, RNF43, SLC12A2, RPLP0, IER3, LOC112694756, ACTG1, RPL12,
KLF5, ACTN4, MYO1E, RPL4, TNS4, RAD21, EIF1, MYO1D, ARL6IP1, ITGB1, EPCAM, ANKRD10, SLC20A2, RPS27A, PDLIM5, ARF1, RPL19, HNRNPA2B1, HSPD1, TPM4, RPS6, HSP90AA1, GPHN, TFRC, PKP2,
RPL11, CCND1, ANTXR2, RPLP2, SMYD3, NFIA, RPL23, RPS8, RPL9, ANXA2, RPL30, SENP5, FHIT, SPTBN1, RACK1, CANX, PALLD, KDM3A, HNRNPAB, RAB10, NFE2L2, RPS25, ARHGAP5, KLF6, EGR1,
TAS2R14, HSP90AB1, FHL2, TSPAN8, RESF1, LRRFIP1, PARP4, RPL32, RPL13A, HDAC2, S100A10, RPL31, CD44, MTAP, EXT1, DDX5, RPL37, IMMP2L, NCEH1, PATJ, H1-0, GMDS, GNB1, RPS21, RPS20
